Organism: Mus musculus
Source: Enrichr library SysMyo Muscle Gene Sets
Set type: genes differentially expressed in disease samples or models against controls
Resource: http://sys-myo.rhcloud.com/

Down-regulated or lower (5):
- AI314180
- Gm43672
- Ntmt2 (N-terminal Xaa-Pro-Lys N-methyltransferase 2)
- Vldlr (very low density lipoprotein receptor)
- Wnk2 (WNK lysine deficient protein kinase 2)

Gene list: MGS1362 Murine male age12wk tib anterior day3 post glycerol injection v day0 GSE45577
Study: GSE45577
